# CPC006 THP1 6H-mw-ras12-10.0

Organism: Homo sapiens
Source: Enrichr library LINCS L1000 Chem Pert
Set type: genes differentially expressed after treatment with a drug or compound
Resource: https://clue.io/

Up-regulated or higher (136):
AAK1, AASS, ABCC6, ACAA2, ADH5, AKAP8L, AKAP9, ALDH1A3, ALDH7A1, ANGEL2, ANKRD12, APBA1, APBB2, ARFGAP1, ARHGAP12, ARIH1, ATN1, ATP1B1, ATP6V0A1, BCL7C, BMP10, C1orf35, C1orf54, CAPRIN1, CBLL1,
CCNB2, CCND2, CDC14B, CEP104, CLDN15, CLEC16A, CLIP1, COPS8, COPZ1, CPD, CYP51A1, DBI, DDX31, DDX4, DGCR11, DICER1, DMWD, DNMT1, DTL, DTX2, ENPP1, EPOR, EPS8, ERG, ERLIN1,
GCLC, GOLGA2, GRIN1, GTF2H3, H2BC8, HACL2, HOMER2, HS3ST3A1, HSP90B1, HSPA1L, HSPH1, HUNK, HUS1, IDUA, IGHM, IGKC, IL17RC, INF2, IPPK, ITGB3, KAT8, KAZALD1, KCNK5, KDM6A, KIAA0894,
KLHL26, KLHL27, KRIT1, KRT4, LAMP2, MAP2K2, MAPK1IP1L, MARS1, MEIS3P1, MELK, MPC2, MPZL1, MTMR7, NBR1, NCR3, NOSIP, NPBWR2, NPHP4, NPRL3, NR2F6, NR3C1, NTRK2, NUDT9, OLFML2B, PATJ,
PAX8, PCNA, PGAM1, PHGDH, PLPBP, PMPCA, PNLIPRP2, PPIE, PPM1H, PSMD10, PSORS1C2, PTK2B, PTMA, PTPN21, RARB, RELB, RPA3, RPS6KB1, SERPINB13, SFRP1, SOS2, ST3GAL6, TAFAZZIN, TANK, TBC1D1,
TCF3, TCP11L1, TEX41, THOC2, TJAP1, TMEM258, TRIM13, TSKU, TXNRD1, UBR7, ZRSR2

Down-regulated or lower (73):
- SESN1 (sestrin 1)
- PTPRK (protein tyrosine phosphatase receptor type K)
- CNOT6 (CCR4-NOT transcription complex subunit 6)
- EED (embryonic ectoderm development)
- CPNE3 (copine 3)
- PLXND1 (plexin D1)
- FARP1 (FERM, ARH/RhoGEF and pleckstrin domain protein 1)
- CD24 (CD24 molecule)
- BBS4 (Bardet-Biedl syndrome 4)
- CEP83 (centrosomal protein 83)
- FBN1 (fibrillin 1)
- BHMT2 (betaine--homocysteine S-methyltransferase 2)
- CEP57 (centrosomal protein 57)
- SNX11 (sorting nexin 11)
- TRIM23 (tripartite motif containing 23)
- PRSS12 (serine protease 12)
- DHX29 (DExH-box helicase 29)
- GABRA2 (gamma-aminobutyric acid type A receptor subunit alpha2)
- ESRP2 (epithelial splicing regulatory protein 2)
- CMPK1 (cytidine/uridine monophosphate kinase 1)
- TARBP1 (tRNA guanosine 2 -O-methyltransferase TARBP1)
- DEPDC5 (DEP domain containing 5, GATOR1 subcomplex subunit)
- UBE3C (ubiquitin protein ligase E3C)
- HDAC6 (histone deacetylase 6)
- BNIP3 (BCL2 interacting protein 3)
- CRHR1 (corticotropin releasing hormone receptor 1)
- CD68 (CD68 molecule)
- CDK6 (cyclin dependent kinase 6)
- EAF2 (ELL associated factor 2)
- DIAPH1 (diaphanous related formin 1)
- ZNF451 (zinc finger protein 451)
- ARHGAP15 (Rho GTPase activating protein 15)
- ARL6IP4 (ARF like GTPase 6 interacting protein 4)
- ACYP2 (acylphosphatase 2)
- SMNDC1 (survival motor neuron domain containing 1)
- LYN (LYN proto-oncogene, Src family tyrosine kinase)
- ABHD2 (abhydrolase domain containing 2, acylglycerol lipase)
- HSD17B12 (hydroxysteroid 17-beta dehydrogenase 12)
- ARF1 (ARF GTPase 1)
- CEP135 (centrosomal protein 135)
- ARTN (artemin)
- DDR1 (discoidin domain receptor tyrosine kinase 1)
- ARRB2 (arrestin beta 2)
- PCMT1 (protein-L-isoaspartate (D-aspartate) O-methyltransferase)
- ETV6 (ETS variant transcription factor 6)
- RXYLT1 (ribitol xylosyltransferase 1)
- FBXO9 (F-box protein 9)
- CRIPT (CXXC repeat containing interactor of PDZ3 domain)
- SLITRK2 (SLIT and NTRK like family member 2)
- DOT1L (DOT1 like histone lysine methyltransferase)
- FKBP4 (FKBP prolyl isomerase 4)
- BTF3 (basic transcription factor 3)
- PRKCQ (protein kinase C theta)
- ADAM3A (ADAM metallopeptidase domain 3A (pseudogene))
- IMPG2 (interphotoreceptor matrix proteoglycan 2)
- ARFRP1 (ARF related protein 1)
- PYGL (glycogen phosphorylase L)
- ILK (integrin linked kinase)
- GATA3 (GATA binding protein 3)
- EPB41L2 (erythrocyte membrane protein band 4.1 like 2)
- ACTG1 (actin gamma 1)
- TSR3 (TSR3 ribosome maturation factor)
- QTGAL (queuosine-tRNA galactosyltransferase)
- ATP2A3 (ATPase sarcoplasmic/endoplasmic reticulum Ca2+ transporting 3)
- ARMC9 (armadillo repeat containing 9)
- DCAF7 (DDB1 and CUL4 associated factor 7)
- ADGRE5 (adhesion G protein-coupled receptor E5)
- PPIG (peptidylprolyl isomerase G)
- HSPA1A (heat shock protein family A (Hsp70) member 1A)
- ADK (adenosine kinase)
- CROCCP2 (CROCC pseudogene 2)
- CAT (catalase)
- HCG4 (HLA complex group 4)
